Compound: minocycline
Species: Homo sapiens
Database: DSigDB
Evidence: expression signature from Connectivity Map microarrays

Down in HL60 cells (24):
- ADGRA3 (adhesion G protein-coupled receptor A3)
- BAG3 (BAG cochaperone 3)
- DHCR24 (24-dehydrocholesterol reductase)
- DIXDC1 (DIX domain containing 1)
- DNAJA1 (DnaJ heat shock protein family (Hsp40) member A1)
- FASN (fatty acid synthase)
- FKBP4 (FKBP prolyl isomerase 4)
- HMGCR (3-hydroxy-3-methylglutaryl-CoA reductase)
- HMGCS1 (3-hydroxy-3-methylglutaryl-CoA synthase 1)
- HSPA1A (heat shock protein family A (Hsp70) member 1A)
- HSPA1B (heat shock protein family A (Hsp70) member 1B)
- HSPA8 (heat shock protein family A (Hsp70) member 8)
- HSPH1 (heat shock protein family H (Hsp110) member 1)
- INSIG1 (insulin induced gene 1)
- LDLR (low density lipoprotein receptor)
- MSMO1 (methylsterol monooxygenase 1)
- PHLDA2 (pleckstrin homology like domain family A member 2)
- POP1 (POP1 ribonuclease P/MRP subunit)
- SLC29A2 (solute carrier family 29 member 2)
- SNORD14C (small nucleolar RNA, C/D box 14C)
- SNORD14D (small nucleolar RNA, C/D box 14D)
- SQLE (squalene epoxidase)
- TERT (telomerase reverse transcriptase)
- UTP20 (UTP20 small subunit processome component)

Up in HL60 cells (44):
AGA, ASNS, ATF3, ATF5, CARS1, CCPG1, CDC42BPA, CHAC1, CLIC4, CTH, DDIT3, DDIT4, DNAAF4-CCPG1, FYN, GRB10, GRM8, H2AC6, HERPUD1, HSPA13, IFT74, JAG1, KCNG1, MOCOS, OGA, OGT,
ORM1, PCK2, POLH, PSAT1, PSPH, RETREG1, RGS16, RPS6KA2, S100P, SLC7A11, STC2, TES, TFAP2A, TMEM268, TRIB3, TXNIP, VEGFA, VLDLR, WARS1

Up in PC3 cells (1):
CHAC1
